Organism: Homo sapiens
Source: Harmonizome dataset CMAP Signatures of Differentially Expressed Genes for Small Molecules
Set type: small molecule perturbation
Association: gene-small molecule associations by differential expression of gene following small molecule perturbation
Measurement: gene expression by microarray

Increased expression (100):
- TNFSF14 (TNF superfamily member 14)
- TSC22D2 (TSC22 domain family member 2)
- CACNA1I (calcium voltage-gated channel subunit alpha1 I)
- EPHA1 (EPH receptor A1)
- NUDT18 (nudix hydrolase 18)
- STAB2 (stabilin 2)
- FLOT1 (flotillin 1)
- HEYL (hes related family bHLH transcription factor with YRPW motif like)
- XPNPEP2 (X-prolyl aminopeptidase 2)
- CD47 (CD47 molecule)
- CYRIA (CYFIP related Rac1 interactor A)
- MCAM (melanoma cell adhesion molecule)
- ABHD6 (abhydrolase domain containing 6, acylglycerol lipase)
- PHC3 (polyhomeotic homolog 3)
- TAPBPL (TAP binding protein like)
- PPARD (peroxisome proliferator activated receptor delta)
- NRF1 (nuclear respiratory factor 1)
- KIT (KIT proto-oncogene, receptor tyrosine kinase)
- TAPT1 (transmembrane anterior posterior transformation 1)
- DDR1-DT (DDR1 divergent transcript)
- PVR (PVR cell adhesion molecule)
- PDK4 (pyruvate dehydrogenase kinase 4)
- NPEPL1 (aminopeptidase like 1)
- CSF2RA (colony stimulating factor 2 receptor subunit alpha)
- HMOX1 (heme oxygenase 1)
- EXTL3 (exostosin like glycosyltransferase 3)
- SRC (SRC proto-oncogene, non-receptor tyrosine kinase)
- BCL6 (BCL6 transcription repressor)
- CLGN (calmegin)
- IQCK (IQ motif containing K)
- EMP1 (epithelial membrane protein 1)
- ATP2A1 (ATPase sarcoplasmic/endoplasmic reticulum Ca2+ transporting 1)
- BEND5 (BEN domain containing 5)
- COLQ (collagen like tail subunit of asymmetric acetylcholinesterase)
- RPS2 (ribosomal protein S2)
- ENTPD7 (ectonucleoside triphosphate diphosphohydrolase 7)
- ATF7IP (activating transcription factor 7 interacting protein)
- POU2F2 (POU class 2 homeobox 2)
- APAF1 (apoptotic peptidase activating factor 1)
- CDH8 (cadherin 8)
- KCTD17 (potassium channel tetramerization domain containing 17)
- RPL13P5 (ribosomal protein L13 pseudogene 5)
- DDX51 (DEAD-box helicase 51)
- ITGA2B (integrin subunit alpha 2b)
- DCHS1 (dachsous cadherin-related 1)
- AP1M2 (adaptor related protein complex 1 subunit mu 2)
- GCLM (glutamate-cysteine ligase modifier subunit)
- MAP7 (microtubule associated protein 7)
- HIF3A (hypoxia inducible factor 3 subunit alpha)
- GABBR2 (gamma-aminobutyric acid type B receptor subunit 2)
- KIF1A (kinesin family member 1A)
- CYP3A5 (cytochrome P450 family 3 subfamily A member 5)
- DUS2 (dihydrouridine synthase 2)
- SLC24A1 (solute carrier family 24 member 1)
- EFNA4 (ephrin A4)
- PPP1R12B (protein phosphatase 1 regulatory subunit 12B)
- ZNF277 (zinc finger protein 277)
- RUNX1 (RUNX family transcription factor 1)
- MORN1 (MORN repeat containing 1)
- ZMAT5 (zinc finger matrin-type 5)
- HTRA1 (HtrA serine peptidase 1)
- HOXA10 (homeobox A10)
- TBX5 (T-box transcription factor 5)
- WNT16 (Wnt family member 16)
- MTARC1 (mitochondrial amidoxime reducing component 1)
- BTN3A1 (butyrophilin subfamily 3 member A1)
- CREM (cAMP responsive element modulator)
- HOXA1 (homeobox A1)
- ABHD2 (abhydrolase domain containing 2, acylglycerol lipase)
- PRKAR2A (protein kinase cAMP-dependent type II regulatory subunit alpha)
- PRDM1 (PR/SET domain 1)
- SOX10 (SRY-box transcription factor 10)
- CYTH1 (cytohesin 1)
- AGGF1 (angiogenic factor with G-patch and FHA domains 1)
- NXPE3 (neurexophilin and PC-esterase domain family member 3)
- PLSCR3 (phospholipid scramblase 3)
- ADGRL1 (adhesion G protein-coupled receptor L1)
- PRRG2 (proline rich and Gla domain 2)
- IL18RAP (interleukin 18 receptor accessory protein)
- ORAI2 (ORAI calcium release-activated calcium modulator 2)
- ODAD2 (outer dynein arm docking complex subunit 2)
- LOC100286895 (cell division cycle 27 homolog pseudogene)
- ALDH5A1 (aldehyde dehydrogenase 5 family member A1)
- EIF1 (eukaryotic translation initiation factor 1)
- GNRH1 (gonadotropin releasing hormone 1)
- CAMSAP1 (calmodulin regulated spectrin associated protein 1)
- RTL8A (retrotransposon Gag like 8A)
- ZER1 (zyg-11 related cell cycle regulator)
- KRAS (KRas proto-oncogene, GTPase)
- NPTXR (neuronal pentraxin receptor)
- IZUMO4 (IZUMO family member 4)
- DGCR8 (DGCR8 microprocessor complex subunit)
- DEPDC1 (DEP domain containing 1)
- UPF3A (UPF3A regulator of nonsense mediated mRNA decay)
- ATP9A (ATPase phospholipid transporting 9A)
- NUMA1 (nuclear mitotic apparatus protein 1)
- LAD1 (ladinin 1)
- PRELID3A (PRELI domain containing 3A)
- SLC1A7 (solute carrier family 1 member 7)
- FOXG1 (forkhead box G1)

Decreased expression (100):
ACADS ACP6 ALKBH4 AOAH AP5S1 APOBEC2 APOBEC3C ATP8B2 BAHD1 BAX BBOF1 BICRA BSPRY C1orf159 C1orf21 C1orf56 C5 CA11 CD320 CD69 CDKN1A CFP CHPF CILP DENND4C
DVL1 EDAR EFNA3 ELMO3 ENO3 EXOSC1 FCGRT FMOD FOSB FOSL1 FTO GATAD2A GPR85 GRIP2 H1-6 HCAR3 HEMK2 HIRA HNRNPA3P1 HYAL2 IFT81 IGF2BP2 IGLL3P IL11RA INO80D
JMJD4 KCNMB3 KIFC1 LY6G6C MTHFSD MYBBP1A NAA80 NABP1 NEDD9 NLK NTSR1 OLR1 PARP12 PCYT2 PPT2 PRICKLE3 PTCD1 RAB13 RAC3 RGS13 RGS16 RNF122 RNF39 RRAS RTL10
SALL2 SEMA3G SERGEF SERPINE2 SGTA SIRAL2 SLC25A22 SLC25A23 SLC68A1 SNX29P2 SOX12 SPR SULT1B1 TAF15 THBS3 THRAP3 TMEM212 TRIM45 TSPAN32 UPP1 WT1-AS ZC3H12A ZNF185 ZNF215 ZNF749

Set: cinchonine-2133
